Compound: cefmetazole
Species: Homo sapiens
Database: DSigDB
Evidence: expression signature from Connectivity Map microarrays

Down in HL60 cells (1):
- SLC16A3 (solute carrier family 16 member 3)

Up in HL60 cells (1):
- KLHL20 (kelch like family member 20)
